Organism: Homo sapiens
Source: Enrichr library LINCS L1000 Chem Pert
Set type: genes differentially expressed after treatment with a drug or compound
Resource: https://clue.io/

Up-regulated or higher (18):
- ARPC2 (actin related protein 2/3 complex subunit 2)
- HEMK1 (HemK methyltransferase 1, mitochondrial release factors N(5)-glutamine)
- ENPP1 (ectonucleotide pyrophosphatase/phosphodiesterase 1)
- F11R (F11 receptor)
- BBX (BBX high mobility group box domain containing)
- FAIM (Fas apoptotic inhibitory molecule)
- ANXA11 (annexin A11)
- CD24 (CD24 molecule)
- NRF1 (nuclear respiratory factor 1)
- ATP6V1D (ATPase H+ transporting V1 subunit D)
- BCAT1 (branched chain amino acid transaminase 1)
- CDC14B (cell division cycle 14B)
- ASMT (acetylserotonin O-methyltransferase)
- EPHA3 (EPH receptor A3)
- APOA1 (apolipoprotein A1)
- FAM13B (family with sequence similarity 13 member B)
- GOSR1 (golgi SNAP receptor complex member 1)
- ADH5 (alcohol dehydrogenase 5 (class III), chi polypeptide)

Down-regulated or lower (15):
- ABCG1 (ATP binding cassette subfamily G member 1)
- BBS4 (Bardet-Biedl syndrome 4)
- DEFB1 (defensin beta 1)
- DGCR6L (DiGeorge syndrome critical region gene 6 like)
- EYA2 (EYA transcriptional coactivator and phosphatase 2)
- HOXD11 (homeobox D11)
- IDS (iduronate 2-sulfatase)
- NQO2 (N-ribosyldihydronicotinamide:quinone dehydrogenase 2)
- PKP3 (plakophilin 3)
- PRR14 (proline rich 14)
- RPL18 (ribosomal protein L18)
- SOX11 (SRY-box transcription factor 11)
- TFDP1 (transcription factor Dp-1)
- TMEM109 (transmembrane protein 109)
- TP53BP1 (tumor protein p53 binding protein 1)

Gene list: CPC006 HA1E 6H-sb 216763-10.0
